CYCS
Homo sapiens, Harmonizome dataset CM4AI KOLF21J CRISPRi Gene Perturbation Atlas

cytochrome c, somatic. This gene encodes a small heme protein that functions as a central component of the electron transport chain in mitochondria. The encoded protein associates with the inner membrane of the mitochondrion where it accepts electrons from cytochrome b and transfers them to the cytochrome oxidase complex. This protein is also involved in initiation of apoptosis. Mutations in this gene are associated with autosomal dominant nonsyndromic thrombocytopenia. Numerous processed pseudogenes of this gene are found throughout the human genome.[provided by RefSeq, Jul 2010] (NCBI Entrez Gene Database, 54205)

Set type: gene perturbation
Association: gene-gene perturbation associations by differential expression of gene A following perturbation of gene B
Measurement: gene expression by RNA-seq

Increased expression (287):
SRL PHYHIPL CCNI2 TNFRSF9 CPO SLC38A3 RBM20 LSMEM1 HES4 RASGRP3 CALCA RAB44 MYBPHL ERICH6B EFCAB9 RBBP8NL SLC34A3 C10orf90 GRIN1 MYEOV MAB21L4 EVI2A MS4A4E MS4A4A TWIST1
SERPINA12 ARSH HEATR9 SPINK6 FAM167A DNAJC5G COL7A1 CD274 SELPLG IRX5 PRG2 OR4E2 DUXA HTR6 FGF23 TMEM176A TXNDC8 SLC35G5 GRIA2 PNOC GABRA6 LRRIQ4 TPSD1 LGI1 IL22RA1
SMIM5 SLC30A4 CEP295NL CLEC14A HES5 AVPR2 TOMM20L TMEM100 DAPP1 OR2J2 DSG3 SP6 STAP1 FAM187B PNMA6F SIM1 SPRR2B PLCZ1 IQCF1 TRIM31 TEKTL1 ADRB1 TNFSF8 RACK1 FOXC2
GPR35 VSIR H3C13 LHFPL7 LY6L GLYATL1B MUCL3 NFILZ TPRX2 ELOA2 SPATA46 PLAAT4 TTR ABCA9 CNTN5 TNFRSF17 NXPE4 CLDN9 WDR38 RPS17 RAB41 HDC FPR1 TBX20 KLHL35
WNT11 ANXA10 DLK1 PCDHGC5 ROPN1 HAL MYOT HSPB6 TLR1 ZIC4 LRIT1 CATSPER3 TMEM212 CYP1A1 CARD9 PHOX2A OR8J1 KLHL1 KCNA5 AP1S2 MOS HPGDS MBOAT4 TEKT2 ACKR2
TBPL2 CIDEA EGR3 HMGB4 FBXO47 PRSS57 KRT17 MYADML2 PRR15L GABRD AQP9 DUOXA1 FBXO39 SPATA4 IL17REL HOXA1 GPR62 OXER1 FOXG1 GGN VWA7 SIDT1 NLRP14 MAGED4B BANF2
PSG8 SH2D1A APOH ALDH3B2 LMOD3 BTNL2 GP1BB MAB21L3 ZC3H6 SSX1 CALHM1 ETV3L SLC23A1 UPK3A ARHGEF38 ZNF471 FLOT1 PMAIP1 CCT4 RALA STC2 ATF7 TERB1 FRMPD4 CD58
FGFR1OP2 RRAS2 CNKSR1 HERC4 DSC3 UBC LYSMD1 FA2H ESYT2 BEX2 RPS3 DYNC2I1 SAMD4B ID1 CTH RAB12 EIF1 DNAJC21 RPL37A CCDC170 CLEC4G POU5F1 ZKSCAN1 EEF1A1 ELP4
NEMP1 ATP8B2 FETUB ICAM5 ISL2 GULP1 FTH1 NOTO MAL2 NXPH4 CH25H WNT4 SLC25A39 CREB5 RNF40 KCTD15 FGF2 MGAT4C RPL30 PCCB CDH24 ACE2 ETV2 KRCC1 RPL24
MYL6B RPL36A ATF6 GBF1 PKD1L2 TPRA1 LMAN1 NDUFB2 PLAAT3 LRRC47 RSL24D1 SLFN13 RPS2 ARSK RPS11 ITPA RIPOR1 MMP23B RPL10A ATF5 SERPINF1 TBCC GPR137B TRAM1 PTAR1
HPN COPS2 TCEA1 SARS1 RPS15A KIF5C RPL11 ADISSP VIPR2 KCTD17 CLASP2 FBXL5 MZT2B HMOX1 RPL23 SYF2 GAPDH RPLP0 ATP5PD JUND SIGIRR RPS28 RHPN1 RRAGC ALDH3A2
DNAJC16 IGSF6 RAMAC YOD1 NR2E3 DDIT4L FAM20A PHIP A1CF BOD1L1 ZNF438 CCNB1IP1

Decreased expression (142):
SULT1A2, LCP2, POM121L2, COX7A1, LIPT2-AS1, JOSD2, CLCN1, DRD3, PAX3, SH2D6, RPA4, LKAAEAR1, TBX15, SERPINA10, GCKR, SERPIND1, LCN12, CNDP1, PRR22, LPA, IL17D, ITIH2, OR6B1, TRAF3IP3, PRDM16,
HBZ, PSORS1C2, CARD16, SLC6A3, YPEL4, BTBD1, MYORG, LRRC25, SLC25A34, HTD2, ARHGAP40, LOC122539214, ADAM12, GALNTL5, CIROZ, MORN5, CAPN9, SLC22A24, CYCS, LGSN, NCCRP1, RGS22, PCP4L1, SLC2A2, SIX1,
TMEM74B, CNIH2, CAMK2N2, RUFY3, UBE2M, THUMPD3, ZNF566, EYA2, FLT1, ATP2A2, DHCR24, SLC60A1, ODAD4, ZNF337, BRAF, HMGA2, EPHA7, PLCXD1, WDR35, NDUFS2, PTGIS, SSR2, ATP8A1, SNPH, PRSS53,
LYL1, LINC02762, PLIN4, ZNF892, RRM2, RAD9B, LEF1, TM6SF2, LRRC36, CDH4, SEMA6C, TMEM204, RAC3, LCOR, SEC23IP, HS6ST3, SHC2, ADAM15, APBA2, FRZB, MIEF1, CUL4B, ALAS1, FEZF1, NLRX1,
SUSD6, MPPED2, NPIPA6, SIGLEC10, RBMS1, OGFRL1, ZHX3, NOTCH2NLA, CHGB, RBBP4, MT1M, DBNDD1, EP400, RABGAP1L, TUBGCP3, KIRREL1, NT5C, FOXRED1, PAPPA, STK35, HNRNPM, CRBN, KLHL25, MAGOHB, THBS2,
GRIA4, ZNF587B, MED12, CKAP4, DDX31, NLGN4X, RBM4B, TDRD12, PCSK9, MIPOL1, PXDNL, CTNNAL1, PDE7A, AKT2, VARS1, WDR13, MAP2K3
